Organism: Homo sapiens
Source: Enrichr library HDSigDB Human 2021
Set type: gene signatures collected for Huntington's disease research
Resource: https://www.hdinhd.org/

Genes (999):
KCTD3, SH3GL3, FAM168A, FAM222A, ST6GALNAC3, GKAP1, ABCA8, CPM, DOCK10, SGK2, CDC42EP2, CYTH1, ANKRD39, CLDND1, HAPLN2, RNF7, INTS4, ACACA, NDUFAF2, EVI5L, ERMP1, SEPTIN2, TMOD1, IL1RAP, MEIS1,
PLEKHB1, PIGZ, TF, DLG1, ANKRD13A, DHCR24, DBNDD2, FA2H, PLEKHF1, CHADL, CCP110, TMEM229A, NEK3, SLC44A1, PABIR2, EPHB1, CACNA2D4, HIP1, PDE6D, PDE1C, KIF13B, UNC5C, VAMP3, MACIR, LDLRAP1,
CRTAC1, ELAVL3, PEX5L, UGT8, TMEM74, CDC42SE2, ELL2, HBS1L, ARC, SEMA6A, RHBDL2, LARP6, SMCO3, NPC1, SULF2, KCNMB4, SNX22, NKX2-2, SEPTIN8, ENPP4, B3GAT1, COL9A3, MYRF, GCA, POU3F3,
CREB5, LRP4, SVIP, PLIN3, DERA, TECPR2, GPR37, SEZ6L, DUSP15, SGCE, NINJ2, VXN, FIS1, FRMD8P1, CDC42BPA, TULP4, ADAMTS2, TSPAN2, NFE2L3, BFSP2, GPSM2, TMOD2, SRPK3, LITAF, PMVK,
THRA, PEDS1, CHURC1-FNTB, ADAMTS20, MAGT1, ASPA, PDE4B, DHFR2, CLASP2, GRIK2, MGAT3, NIPAL3, DCAF17, MAP7, FUT8, APBB2, FABP5P3, DNAJC18, NT5E, ELOVL5, FAM171A1, KCNK13, VPS37C, CNMD, RASSF2,
SPTLC1, CYP20A1, TESK2, KIF5A, MINDY1, VMP1, DIPK2A, GATM, CDK19, AMD1, ADAM19, PRRG1, ADI1, UBL3, FABP5, ALOX5, PRR5L, MAP7D1, FOXN2, ACY3, GRM3, HSD17B7, BCL2L2, RCAN2, FAABTP,
PTPDC1, PADI2, GSN, MAD1L1, ZDHHC9, ADAMTS4, RHOBTB3, TUBB4A, CC2D1B, HSD17B4, NFASC, IL1RAPL1, PCYT2, EFHD1, GPR62, PHLDB1, VLDLR, NECTIN1, PRR18, TMEM151A, CDC42EP1, ASXL3, SPOCK1, ANKIB1, ZFHX4,
PCDH9, PHACTR3, LRRC8D, BPGM, PPFIBP2, MPP2, LRP1B, CDK18, DBI, LLGL1, BNIP3L, MARCHF8, KCNA1, SACK1D, NALCN, MYO18A, HSPA2, INF2, TRIM59, SLC24A2, FAM53B, TMEM117, SPOCK3, DPY19L1, CPOX,
EFCAB14, FOLH1, SERINC5, UST, JOSD2, MSANTD3-TMEFF1, PROX1, GAS7, FAM107B, PSTPIP2, KIF1A, FNTA, ETV1, DESI1, TLE6, ZC4H2, CNDP1, TMEM144, RBM11, PCBP4, ALDH3B1, MON2, CADM4, PRKCQ, BTBD16,
FKBP1A, MAPK8IP1, NLGN1, PSAT1, GPD1, SYT11, OLIG2, RAB11FIP4, SH3D19, ARHGEF10, HHATL, DPYD, TTYH2, RASGEF1B, GRIA4, STMN1, ECHDC1, ITGB3BP, EXOC6B, MTMR10, IFT80, AIF1L, AMOTL2, MAP1A, LPGAT1,
TMPRSS5, BARX2, ACSS2, REEP5, DIS3L2, PLEKHH1, PSEN1, HDAC11, RDX, MAP6D1, PCSK6, TMCC3, PACC1, ZEB2, CIPC, RGS3, GFRA1, ASRGL1, SIK3, CLCN3, SLC48A1, POLR3E, GPRC5B, PTMA, SLC9A9,
LANCL1, ARHGEF28, PCYT1B, NATD1, TNR, CA2, KIF6, TXNDC16, SEPTIN4, PRKCZ, TBC1D10B, PLA2G4A, ENPP2, GPR17, JAKMIP3, TMEM278, TLCD3A, KLHL32, RAB4A, STN1, SLC35A5, OLFML1, STMN4, TP53INP2, CLMN,
MTF1, LDLRAD3, SORBS3, RNF220, FOLH1B, EPN2, QKI, BCAS1, S1PR5, EML1, NCKAP5, NOL3, ZFP14, ABHD4, RHPN2P1, LUZP2, BCAT1, RIMS2, SCCPDH, CILK1, LIMCH1, SGCB, CDH20, SORCS1, FGFR2,
GRHPR, PRKACB, PRUNE2, ZNF365, VBP1, CTNNA3, NKD1, FSD1L, FDPS, PTGDS, ARHGAP23, RALGDS, PTN, NDP, CYP2J2, FAM229B, SNX33, ARAP2, SLC22A23, SLCO3A1, PPP1R21, STAMBP, KAZN, KIAA1614, STEAP1B,
HDHD2, RNASEH1, INSM1, EVI2A, ENOPH1, IGSF8, MOG, DUSP16, SH3KBP1, IGSF11, NMRAL1, RNF13, URM1, CELA1, ZNF664, GNA12, WNT3, SNX15, TTLL7, CSRP1, NSDHL, TRAM1L1, RND2, SH3TC2, GIT1,
ABTB2, SPSB1, KIF19, PLEKHH2, FGF1, PHLPP1, ENTPD5, CRAMP1, PLAAT3, IL17RB, TMEM123, GJB1, ERMN, APBB1, SOX10, SEC11C, TRIM2, MPST, GLRB, PPP2R2C, DDC, SC5D, GJC2, MAPK3, AGPAT4,
KAT2B, GGCT, PTP4A1, JAM3, TNFAIP6, TMEM14A, DLG2, LAP3, NEU4, FAIM2, DPYSL2, PDLIM2, STAM, MRPL10, GSTP1, DUSP10, GALNT6, CYP27A1, RFFL, JPH1, HHIP, RNASE1, MYH14, WRAP53, RETREG1,
GAL3ST1, KBTBD3, CARHSP1, LRRC1, ITCH, ACY1, RFTN1, CERS2, SPECC1, CHST8, PRIMA1, ABCG1, GNAI1, POGK, PLS1, PKD2L1, TRIM13, ANKUB1, TJP2, MATN2, ATG4C, PRDX1, TNNI1, PLPP2, NKAIN2,
MOB3B, CMTM5, PPP2R5B, FRMD4B, ABCA2, AGTPBP1, DUSP7, HID1, PLXNB3, EFNB3, MAP1B, SSH3, ACOT7, OTUD7B, ENDOD1, EHD3, TPST1, GOLGA7, ACTR1A, CDK5, FARP2, ITGB8, ZNF32, MOSPD2, GNG12,
DNAJC6, SCARB2, TM7SF3, SCRG1, NACAD, PKP4, FBXL5, OPALIN, RNF141, KIZ, SYNJ2, MVB12B, CCDC13, BACE1, ADAMTSL1, FMNL2, DIP2B, SHROOM2, DAAM2, KCNH8, PLLP, PPP1R16B, NCMAP, CUEDC1, MICAL3,
RAP1A, HR, TMTC2, TRPV3, CBR1, DEGS1, TAF9B, PIP4K2A, HMGCS1, DOCK9, IL23A, SEMA4D, DENND11, RIMKLA, DNM3, NCAM1, S100A16, ZDHHC12, GINS4, DIPK1A, PTK2, SLC22A17, MYO1D, MYO6, ATP10B,
MFSD6, LDLRAD4, SLC45A3, KLHL2, PAQR6, DENND5A, FYN, ACSL1, FDFT1, TSLIG3A, MKRN3, ZNF239, ADAP1, FBXO32, RAB33A, NDST1, KCTD4, KIF1B, TTL, MBNL2, QDPR, SH3BP4, DDR1, SERTAD3, KIF13A,
TMEFF2, DAPK2, CCDC89, MRPL48, DACT3, NDE1, SCD, PIM3, RAP1GAP, CA14, CADM2, STRN, SEZ6L2, MSMO1, SEMA5A, TMEM125, ARL2, SNX30, RNF122, CERCAM, TMEM81, PLAT, FASN, FN3K, NRBP2,
PALM2AKAP2, GNG8, CTSK, LHFPL3, PARM1, TMEM163, CLIC4, TPRN, RNF144A, RAP1GDS1, HIP1R, RAPGEF5, FADS6, STEAP1, LHPP, KLK6, SMTNL2, TMEM258, KIAA1958, FNTB, FECH, DYNC1I2, SORT1, COBL, ANLN,
CDC37L1, AMER2, SLC5A11, CHD1L, MEGF9, CPD, CNTN2, PLXNB1, MCAM, ADAM9, SEMA3D, SYT9, SLC38A2, ZCCHC17, UBE2D1, HCN2, KCTD13, PCDH15, MAP4K4, KNDC1, GLOD4, TMEM108, BIN1, CNP, ACAT2,
GSS, PHLDA3, CHST5, GALNT13, NCAM2, ADORA1, GPT, ANO4, PAFAH1B2, S100B, TANC1, SPTSSA, SLC6A8, RASAL1, PGAP1, RFTN2, CFL2, LMTK1, ADO, SEC14L5, DSCAM, EPS15, NLGN3, DUSP26, SLCO1A2,
DOCK5, ANKRD28, CPEB2, KMT5A, PACS2, ALAD, TJAP1, FBN2, GNPTAB, USP31, NARF, GNG7, DIXDC1, GPM6B, DCT, EFS, PMP22, SMOC1, EML2, ARHGEF2, ABHD17B, NUDT16, RHPN2, P3H4, TMEM98,
MAG, SOX8, ELOVL6, COL9A2, MARCKSL1, EFNA1, PIP4K2C, RAB10, PEDS1-UBE2V1, SLPI, LAMP2, CEP72, SRD5A1, FAH, SYNGR2, HSD17B12, AAMDC, MOBP, SMIM1, APOD, GDE1, MID1IP1, C1GALT1C1, TSHB, KIAA0930,
CHST6, ST18, SCHIP1, RNF130, ADAMTSL4, FBXO7, PEPD, RAB39B, AGA, ASB1, S100A6, WSCD1, NIPA1, ERG28, UNC5B, SIRT2, AGAP1, REEP3, LSS, ITPK1, SLC6A9, USP54, GPR15, SPNS2, SCG5,
DDRGK1, RNF5, RTKN, HINT3, SYTL2, SLC8A3, PLEKHG3, DST, SYNE3, ZBTB47, ANKS1B, MAP4K5, TSPAN15, LIMS2, ZNF488, GIPC1, DCPS, ATP11A, OSBPL1A, SRCIN1, CEP97, PLCL1, BCHE, BACE2, SPART,
DIP2A, SLC25A1, BCAR1, SPACDR, TMEM41B, GNAO1, CRIPT, MATN1, DDX1, NACC2, TRNT1, SELENOW, CDR2L, PAPSS1, NOL4L, SBK1, PLD1, NIPAL4, HECW2, SLAIN1, LCORL, ARRDC3, FPGT, ZNF536, TRIM36,
ATP9A, ANK3, TARS3, SNX27, CSMD3, USP30, STOX2, PHGDH, HMOX2, ITGB4, PPP2R3A, GRB14, APLP1, APP, MAPT, FAAH, ABLIM2, SLC25A27, WNK1, FRMD8, FRYL, DOCK1, GRAMD2B, FKBP1C, TMEM63A,
PDE8A, TRIM35, CTPS1, CD82, LAMP1, COL11A2, TPD52, SLC12A2, SNX1, DYNC1LI2, TRAK2, JAKMIP2, SLC35A2, NXPE3, TRUB2, TMEM132B, PLEKHA1, ABHD5, ARHGEF37, PAQR8, YWHAQ, TGFA, FAM234A, AKAP6, REPS2,
CLDN14, CNTN1, FIGN, YPEL2, MIF4GD, PYCR2, PLP1, PRTG, AOPEP, SQLE, CNKSR3, ERBB4, BMP4, MEGF10, ELAPOR2, DNAAF9, GAB1, EMILIN2, MPC1, RTKN2, KIF21A, CD9, ENPP6, TMEFF1, FAM131B,
EBP, PTPRD, FNBP1, AACS, SNX6, ONECUT2, ARPC1A, OLIG1, EXD2, KLHL4, CYB5R2, SLC31A2, HS3ST1, ERBIN, MICALL1, SP7, B3GNT9, GNG11, RTN4, TUBA1A, PIGA, ZDHHC20, SCRN1, MATN4, CDH19,
CRYAB, POU3F1, ARSG, TPPP, CHN2, NAPEPLD, ANKRD40, KCNA6, ELOVL1, STK39, ZDHHC14, EDIL3, TALDO1, WIPF1, TMBIM1, MBP, GJC3, RHOU, INSC, LY6G6F, PACSIN3, CAPN5, ELOVL7, RCBTB1, ANKRD46,
SBDS, LDLR, PCDH17, ADIPOR2, ADAM22, SBF1, PXK, DHFR, SHISA4, GSTM2, CARNS1, RHOG, FCHO1, RAB3IP, FTH1, CLIP3, ADSS1, PCOLCE2, TEX2, LRRTM2, TFEB, LGI3, LPAR1, SHC4, FRMD5,
DGAT2, PAIP2B, SHISAL1, TMEM178B, PHYHIPL, MAL, KATNAL1, CHST3, MTMR2, KANK1, SPTLC2, MAST3, GLTP, LDB3, ABL1, SECISBP2L, FBXO36, DHCR7, BPNT1, SEPTIN7, ADCY5, DNAJB2, NKX6-2, FKTN, LRRC28,
NDRG1, AKTIP, PIK3C2B, TTLL5, BPNT2, FAM13C, KCNJ10, SV2A, FEZ1, ATAT1, TPPP3, GSTZ1, P2RX7, BRCA1, XRCC3, LRRN1, CLDN11, TYRO3, PIEZO2, GAMT, OMG, TMEM141, NKAIN1, HIPK2, NEO1,
B3GALT5, IPO13, PPP2R2A, SFRP1, RAP2A, SLC35B2, TMCC1, TMCC2, FAR1, LMF1, TECR, MTURN, ATP8A1, WASF1, PPP1R14A, LRRC8B, PIGY, S100A1, HEPACAM, ERBB3, WIPI1, SERPIND1, DNAJC24, ZCCHC24

Set: Top Oligodendrocyte-Enriched Genes In Humans And Mice PMID29892006
Study: PMID:29892006
